CPC020 MCF7 6H-wortmannin-10.0
Homo sapiens, Enrichr library LINCS L1000 Chem Pert

Set type: genes differentially expressed after treatment with a drug or compound
Resource: https://clue.io/

Up-regulated or higher (52):
- ERG (ETS transcription factor ERG)
- CBLL1 (Cbl proto-oncogene like 1)
- EPOR (erythropoietin receptor)
- RELB (RELB proto-oncogene, NF-kB subunit)
- HIGD2A (HIG1 hypoxia inducible domain family member 2A)
- NOTCH1 (notch receptor 1)
- RAC2 (Rac family small GTPase 2)
- GRIK1 (glutamate ionotropic receptor kainate type subunit 1)
- FN1 (fibronectin 1)
- IDUA (alpha-L-iduronidase)
- FDFT1 (farnesyl-diphosphate farnesyltransferase 1)
- TRIM13 (tripartite motif containing 13)
- ADH5 (alcohol dehydrogenase 5 (class III), chi polypeptide)
- PRCP (prolylcarboxypeptidase)
- JAG2 (jagged canonical Notch ligand 2)
- EDEM1 (ER degradation enhancing alpha-mannosidase like protein 1)
- HK1 (hexokinase 1)
- CYTH2 (cytohesin 2)
- ENTREP3 (endosomal transmembrane epsin interactor 3)
- BIRC2 (baculoviral IAP repeat containing 2)
- DENR (density regulated re-initiation and release factor)
- IL1A (interleukin 1 alpha)
- EBP (EBP cholestenol delta-isomerase)
- ANK1 (ankyrin 1)
- HK2 (hexokinase 2)
- ERG28 (ergosterol biosynthesis 28 homolog)
- CEP76 (centrosomal protein 76)
- EHD2 (EH domain containing 2)
- DMWD (DM1 locus, WD repeat containing)
- GTF2H3 (general transcription factor IIH subunit 3)
- ABCC5 (ATP binding cassette subfamily C member 5)
- AGK (acylglycerol kinase)
- CDC45 (cell division cycle 45)
- ETV2 (ETS variant transcription factor 2)
- CALY (calcyon neuron specific vesicular protein)
- ATAD2 (ATPase family AAA domain containing 2)
- PRP4K (pre-mRNA processing factor kinase PRP4K)
- HCCS (holocytochrome c synthase)
- BRD3OS (BRD3 opposite strand)
- GPER1 (G protein-coupled estrogen receptor 1)
- MARS1 (methionyl-tRNA synthetase 1)
- CAPN10 (calpain 10)
- PTPRJ (protein tyrosine phosphatase receptor type J)
- GYS1 (glycogen synthase 1)
- CAV2 (caveolin 2)
- CCT6A (chaperonin containing TCP1 subunit 6A)
- CLOCK (clock circadian regulator)
- GREM2 (gremlin 2, DAN family BMP antagonist)
- HIGD1B (HIG1 hypoxia inducible domain family member 1B)
- CALCRL (calcitonin receptor like receptor)
- ERAP1 (endoplasmic reticulum aminopeptidase 1)
- GZMH (granzyme H)

Down-regulated or lower (20):
- ABHD2 (abhydrolase domain containing 2, acylglycerol lipase)
- ACAA1 (acetyl-CoA acyltransferase 1)
- AKR1B1 (aldo-keto reductase family 1 member B)
- BAD (BCL2 associated agonist of cell death)
- BTD (biotinidase)
- CAPZA2 (capping actin protein of muscle Z-line subunit alpha 2)
- CD320 (CD320 molecule)
- CILP (cartilage intermediate layer protein)
- COL6A1 (collagen type VI alpha 1 chain)
- DPP6 (dipeptidyl peptidase like 6)
- EED (embryonic ectoderm development)
- FBXO9 (F-box protein 9)
- FKBP4 (FKBP prolyl isomerase 4)
- GABRR2 (gamma-aminobutyric acid type A receptor subunit rho2)
- GFRA2 (GDNF family receptor alpha 2)
- GRN (granulin precursor)
- IFNA2 (interferon alpha 2)
- LPGAT1 (lysophosphatidylglycerol acyltransferase 1)
- PKLR (pyruvate kinase L/R)
- SERPINB13 (serpin family B member 13)
